Gene list: AD-10-ZS64_10uM
Species: Homo sapiens
Database: Harmonizome dataset NIBR DRUG-seq U2OS MoA Box Gene Expression Profiles
Description: Dose=10uM, Ivabradine (Novartis, 132999)
Link: https://pubchem.ncbi.nlm.nih.gov/compound/132999
Set type: drug perturbation
Association: gene-drug perturbation associations by differential expression of gene following drug perturbation
Measurement: gene expression by RNA-seq

Increased expression (10):
- RPS15 (ribosomal protein S15)
- COX6A1 (cytochrome c oxidase subunit 6A1)
- PPP4C (protein phosphatase 4 catalytic subunit)
- UPP1 (uridine phosphorylase 1)
- S100A6 (S100 calcium binding protein A6)
- MAFF (MAF bZIP transcription factor F)
- APRT (adenine phosphoribosyltransferase)
- MT1E (metallothionein 1E)
- NDUFA11 (NADH:ubiquinone oxidoreductase subunit A11)
- SNRPD2 (small nuclear ribonucleoprotein D2 polypeptide)

Decreased expression (9):
MAGED1, RBM3, MCM3, POTEF, COL1A1, PRDX1, PCBP1, HNRNPA2B1, COMMD2
